Organism: Homo sapiens
Source: Harmonizome dataset CMAP Signatures of Differentially Expressed Genes for Small Molecules
Set type: small molecule perturbation
Association: gene-small molecule associations by differential expression of gene following small molecule perturbation
Measurement: gene expression by microarray

Increased expression (96):
CRTAC1 TOP3B ALDOAP2 UPK2 TNFRSF9 PAX3 CORT MYCN DRD1 ARHGEF10 LOC100286895 MYL4 ALDH4A1 IFT122 PTPRA SPEG GFAP GRPR SNX13 YY2 CD86 HR PRIM2 PLK4 CHD5
YTHDC2 BTF3P11 ARHGEF2 DCN SIGLEC1 FZR1 TBL2 CCN2 GABBR2 FBXO22 PAX2 ART1 VIPR1 PAIP2B KAT8 UBTD1 TLR2 ZER1 KHDRBS3 ADAM8 RPGR PDLIM5 GPR157 COL3A1 IFT27
SCNN1G POLL MBNL2 IFI6 TDO2 RFPL1 CRYBB2P1 KRT83 PKD2L1 TOP3A SCN10A SLC7A8 STOML1 TRDMT1 NECAB2 CA12 RECQL5 TOX FGFR3 CAPN5 ZNF254 NFX1 ZNF516 ELP6 HMOX1
IFI35 HS3ST3A1 NCR2 ZZEF1 FCER1G TMEM212 ARHGDIA FYB1 PHLDB1 SSPN USP2 ATOSB HS6ST1 DGCR8 BAZ1B PDE10A SYNE3 CASP2 ID4 FEZ2 CHRNA6

Decreased expression (100):
- AAR2 (AAR2 splicing factor)
- ABCB7 (ATP binding cassette subfamily B member 7)
- ABHD14A (abhydrolase domain containing 14A)
- ABHD18 (abhydrolase domain containing 18)
- ACTN4 (actinin alpha 4)
- ACTR3B (actin related protein 3B)
- ADAM15 (ADAM metallopeptidase domain 15)
- ADGRE5 (adhesion G protein-coupled receptor E5)
- ALPK1 (alpha kinase 1)
- ANKZF1 (ankyrin repeat and zinc finger peptidyl tRNA hydrolase 1)
- APOBEC3B (apolipoprotein B mRNA editing enzyme catalytic subunit 3B)
- ARHGEF16 (Rho guanine nucleotide exchange factor 16)
- ARHGEF5 (Rho guanine nucleotide exchange factor 5)
- ARHGEF6 (Rac/Cdc42 guanine nucleotide exchange factor 6)
- ASPHD1 (aspartate beta-hydroxylase domain containing 1)
- ATG2A (autophagy related 2A)
- AXIN1 (axin 1)
- BBS1 (Bardet-Biedl syndrome 1)
- C5 (complement C5)
- CALCOCO1 (calcium binding and coiled-coil domain 1)
- CAMKMT (calmodulin-lysine N-methyltransferase)
- CAMTA2 (calmodulin binding transcription activator 2)
- CCDC91 (coiled-coil domain containing 91)
- DGKD (diacylglycerol kinase delta)
- DUSP8 (dual specificity phosphatase 8)
- ELOVL4 (ELOVL fatty acid elongase 4)
- EPHA2 (EPH receptor A2)
- FAIM (Fas apoptotic inhibitory molecule)
- FBXO46 (F-box protein 46)
- FBXW7 (F-box and WD repeat domain containing 7)
- FGGY (FGGY carbohydrate kinase domain containing)
- FHOD1 (formin homology 2 domain containing 1)
- GABPA (GA binding protein transcription factor subunit alpha)
- GID4 (GID complex subunit 4 homolog)
- GNE (glucosamine (UDP-N-acetyl)-2-epimerase/N-acetylmannosamine kinase)
- H2BC11 (H2B clustered histone 11)
- H2BC17 (H2B clustered histone 17)
- HPS6 (HPS6 biogenesis of lysosomal organelles complex 2 subunit 3)
- IL17RA (interleukin 17 receptor A)
- IRF2BP1 (interferon regulatory factor 2 binding protein 1)
- KIF16B (kinesin family member 16B)
- KLHL26 (kelch like family member 26)
- LAMA3 (laminin subunit alpha 3)
- LHX6 (LIM homeobox 6)
- LNPEP (leucyl and cystinyl aminopeptidase)
- LOC257152
- LOC730101 (uncharacterized LOC730101)
- LRP5L (LDL receptor related protein 5 like (pseudogene))
- LRRC20 (leucine rich repeat containing 20)
- MAGEH1 (MAGE family member H1)
- MANBA (mannosidase beta)
- MANEA (mannosidase endo-alpha)
- MAPKBP1 (mitogen-activated protein kinase binding protein 1)
- MICALL2 (MICAL like 2)
- MMP15 (matrix metallopeptidase 15)
- MOCS2 (molybdenum cofactor synthesis 2)
- MORC3 (MORC family CW-type zinc finger 3)
- MXD3 (MAX dimerization protein 3)
- NAT9 (N-acetyltransferase 9)
- NDUFAF7 (NADH:ubiquinone oxidoreductase complex assembly factor 7)
- NKAIN1 (sodium/potassium transporting ATPase interacting 1)
- NRSN2 (neurensin 2)
- PAQR6 (progestin and adipoQ receptor family member 6)
- PARP16 (poly(ADP-ribose) polymerase family member 16)
- PGP (phosphoglycolate phosphatase)
- PIGL (phosphatidylinositol glycan anchor biosynthesis class L)
- PILRB (paired immunoglobin like type 2 receptor beta)
- PKD2 (polycystin 2, transient receptor potential cation channel)
- PPFIA3 (PPFI scaffold protein A3)
- PRRG1 (proline rich and Gla domain 1)
- RBL1 (RB transcriptional corepressor like 1)
- RIGI (RNA sensor RIG-I)
- SAV1 (salvador family WW domain containing protein 1)
- SCAI (suppressor of cancer cell invasion)
- SCD5 (stearoyl-CoA desaturase 5)
- SCG2 (secretogranin II)
- SCPEP1 (serine carboxypeptidase 1)
- SEMA4D (semaphorin 4D)
- SIDT1 (SID1 transmembrane family member 1)
- SIK1 (salt inducible kinase 1)
- SLC26A6 (solute carrier family 26 member 6)
- SLC35C1 (solute carrier family 35 member C1)
- SMAD7 (SMAD family member 7)
- STARD13 (StAR related lipid transfer domain containing 13)
- STARD3 (StAR related lipid transfer domain containing 3)
- SUPT3H (SPT3 homolog, SAGA and STAGA complex component)
- TCTN2 (tectonic family member 2)
- TUT1 (terminal uridylyl transferase 1, U6 snRNA-specific)
- TWF2 (twinfilin actin binding protein 2)
- UPP1 (uridine phosphorylase 1)
- URGCP (upregulator of cell proliferation)
- USP18 (ubiquitin specific peptidase 18)
- VAV1 (vav guanine nucleotide exchange factor 1)
- WDCP (WD repeat and coiled coil containing)
- ZNF276 (zinc finger protein 276)
- ZNF35 (zinc finger protein 35)
- ZNF492 (zinc finger protein 492)
- ZSCAN31 (zinc finger and SCAN domain containing 31)
- ZW10 (zw10 kinetochore protein)
- ZXDC (ZXD family zinc finger C)

Gene set: bergenin-7224
